CRCGN012_HEPG2_24H:A07
Homo sapiens, Harmonizome dataset Carcinogenome Chemical Perturbation Carcinogenicity Signatures

dl-menthol 41.0 um perturbation at 24 h in HEPG2 (Carcinogenome)

Set type: small molecule perturbation
Association: gene-small molecule perturbation associations by differential expression of gene following small molecule perturbation
Measurement: gene expression by L1000 assay

Increased expression (20):
- INPP4B (inositol polyphosphate-4-phosphatase type II B)
- CSK (C-terminal Src kinase)
- CHMP6 (charged multivesicular body protein 6)
- ABCC5 (ATP binding cassette subfamily C member 5)
- PPARG (peroxisome proliferator activated receptor gamma)
- CCL2 (C-C motif chemokine ligand 2)
- ADO (2-aminoethanethiol dioxygenase)
- RRAGA (Ras related GTP binding A)
- ZBTB35 (zinc finger and BTB domain containing 35)
- PMM2 (phosphomannomutase 2)
- PAF1 (PAF1 component of Paf1/RNA polymerase II complex)
- TIAM1 (TIAM Rac1 associated GEF 1)
- PSMB8 (proteasome 20S subunit beta 8)
- RELB (RELB proto-oncogene, NF-kB subunit)
- DONSON (DNA replication fork stabilization factor DONSON)
- TBP (TATA-box binding protein)
- SATB1 (SATB homeobox 1)
- ANO1 (anoctamin 1)
- BAG3 (BAG cochaperone 3)
- KHDC4 (KH domain containing 4, pre-mRNA splicing factor)

Decreased expression (16):
HSPB1, DHRS7, CDC25B, ZFP36, CCNB1, OXA1L, TWF2, CDKN1B, CDC42, MAP7, EGF, LRPAP1, PDZD2, MRPL4, AKAP8, ERO1A
